Organism: Homo sapiens
Source: Harmonizome dataset Tahoe Therapeutics Tahoe 100M Perturbation Atlas
Set type: drug perturbation
Association: gene-drug perturbation associations by differential expression of gene following drug perturbation
Measurement: gene expression by RNA-seq

Increased expression (100):
HSP90B1 ELL2 EEF2 GOLGA4 NDRG1 HSP90AB1 PABPC1 GBE1 MYH9 SBF2 GAPDH CALU HSPA5 STC1 RPS3 P4HA1 PGK1 NAV2 PDIA3 RBPJ ROBO2 TRIO KMT2E UBR5 KRT17
SMAD3 SLC2A1 PLOD2 NUP58 COPB1 RPS6 ADM ZNF292 NPM1 FLNB HNRNPA1 HELZ HOOK2 GFPT1 SQSTM1 MAP4K4 FTH1 CDC27 KMT2C KRT18 MT2A ZCCHC7 PCNX1 FYN FN1
JARID2 RBM25 LOC112694756 SCD DCBLD2 ACTN4 AP3B1 FAM13A GARS1 MAP3K2 GPCPD1 ESYT2 RPS12 SETD5 YAP1 WDR45B UBE2D3 RBM39 ZMYM2 QKI BHLHE40 ITGB1 TBL1XR1 HSPD1 TAF15
PTPRN2 TTC3 ATP13A3 PIK3C2A SREBF2 OGA NKD1 USP34 VEGFA PTMA LDHA RLF ZC3HAV1 CSDE1 PDPK1 OPTN FXR1 RUNX1 CTBP2 TMSB4X HSPA8 IRS2 MAP4K5 NAP1L1 PTK2

Decreased expression (100):
MYO1E, ITGA2, LMO7, SAMD4A, PDE4D, BACE2, SEMA3C, LAMC2, ATOSA, OSMR, ATP2C2, CEACAM6, PITPNC1, SVIL, KATNBL1, ERO1A, AGAP1, S100A9, SMURF1, PHLDB2, KYNU, RBM47, PTPN12, TMCC3, IGFBP3,
RAB11FIP1, LIMCH1, PATJ, LAMB3, SMYD3, F3, NPEPPS, NR3C1, LPP, TM4SF1, ZNF217, HSP90AA1, CPEB4, BPTF, MAST4, IGF1R, BZW1, ABHD17C, TJP1, PLAUR, BRIP1, SLC38A1, PHLDA1, IMMP2L, H3-3B,
RNF213, CD55, VCL, CEACAM5, EFNA5, ANTXR2, BASP1, AKAP13, FCHSD2, SYNE2, THSD4, RSAD2, MAML3, FOXP1, KCNH8, ZMYND8, MRTFA, S100A6, CDK13, RAD51B, S100A10, SOX4, GLIS3, GPRC5A, PPP3CA,
HERC4, PTPRM, AFF1, TMEM87A, ZFAND6, AHNAK, NT5C2, MACC1, PELI1, CDCP1, EGFR, MYO9A, SPAG9, PERP, ERBIN, IFIH1, IFIT3, ELF3, CREBBP, TPM4, S100A11, EPS8, CD44, SLMAP, NUFIP2

Gene list: Tirabrutinib (hydrochloride)_NCI-H2122
Tirabrutinib (hydrochloride) perturbation in NCI-H2122 cell line (Tahoe Therapeutics)
